# CRCGN009_HEPG2_24H:K13

Organism: Homo sapiens
Source: Harmonizome dataset Carcinogenome Chemical Perturbation Carcinogenicity Signatures
Set type: small molecule perturbation
Association: gene-small molecule perturbation associations by differential expression of gene following small molecule perturbation
Measurement: gene expression by L1000 assay

alpha-methyldopa sesquihydrate 40.0 um perturbation at 24 h in HEPG2 (Carcinogenome)

Increased expression (1000):
HERC6, LCN2, KLHL21, ADRB2, E2F2, C2CD2, BTK, MLLT11, CAPN1, IL1B, GHR, DNM1, VPS28, OXCT1, CCL2, PAX8, HOXA10, SATB1, CBR1, MMP2, RPL39L, TAC4, GSTZ1, SQOR, ZCWPW1,
MAP7, SYK, SPTLC2, NANOS3, ADGRE5, NUDT9, HDGFL3, NFKB2, TNF, TRPM6, MAMLD1, CCDC70, TIAM1, RBMXL2, NLRP1, CYCS, LOXL1, HLA-DMA, SLC66A3, SHH, RPP38, SASH3, ANKRD37, ACSBG2, CFAP46,
PARD6B, ZNF280B, CLPX, HTR1B, ZNF589, OVOL3, ALDOC, CETN1, ADAM30, LYL1, GRIK4, FOXH1, DENND1C, MROH7, PRKCH, DKKL1, ACR, RBM47, CATSPERG, C1QTNF3, SIGLEC15, FGF16, CD37, KCNK1, DIRAS2,
CD180, ADAM29, LMTK2, GATA3, PHKA1, SNAI1, FAM90A1, SOX30, CCDC57, HSPA1L, AANAT, JAM2, PAX1, ANGPTL2, CCIN, PRKX, SLC14A2, NFATC1, SPMAP2, PGK2, CCDC177, LILRB5, PDHA2, PLSCR2, PPP1R2C,
TEF, SHCBP1L, CDKL3, CEACAM4, OGFOD2, GFRA2, CABP5, MUC1, KDM4D, JADE2, TSSK1B, EVC, CARMIL1, SAMD4B, TOM1L2, ZC2HC1C, UTRN, SP140, HOXA11, COL19A1, GPR132, CBR3, BCO1, FKBP6, FFAR2,
CNTRL, TESPA1, NPY4R2, CHMP6, IRGC, GPR173, KCNAB3, ACRV1, CLDN14, TMEM223, RELB, LIPE, DDX4, IKZF4, SLC13A4, PDE6A, OR2F1, MLYCD, POU2F1, DAZL, LGALS13, KCNV2, SAP25, DDX51, TASL,
BTG4, KCNC1, CDKL2, ARHGEF2, PDE11A, ODF1, KIF26B, RNF32, FOXE3, DNAAF8, CCT8L2, ANKRD7, ARHGAP4, HOXB8, FOXN1, PDE6G, PTPN6, PRKG2, GUCA1B, CCDC9, RFX3, TSSK2, AMHR2, VENTX, SEMA7A,
GPATCH3, ACTL7A, EFNA2, ACTL7B, DRD4, CHRNA6, SLC25A31, OLFML2B, MAGEC1, IL1A, SLC10A2, TTC21B, PAX7, TCP11, GTF2IRD2B, STON1-GTF2A1L, HSPA1A, GSG1, TRHR, RASL12, ZNF688, GNAT3, TPSG1, GABRQ, HS3ST3B1,
H2AP, PRM2, GJC2, CD1C, PXDNL, CYLC2, CABYR, ZBTB7B, DUSP4, CHRM5, SPON1, CENPC, LRRC17, SLC35C1, OR1D4, FNDC8, SLC6A5, CRYGA, CMKLR1, GRIN2D, GUCY1A2, POU2F2, LUZP4, AURKC, GRK1,
CDH20, IKZF1, AGPAT3, UCP3, SCN10A, ADAMTSL4, HERC3, SLC24A4, KIAA0040, GJA9, PRDM5, THAP11, CCDC40, ADAM2, IQSEC3, JAM3, KCNS1, SOX21, PTGIR, ADAM11, SPATA6L, LRRC3, IFNW1, ALX4, OR3A1,
NXPH3, MC2R, AVPR1A, INPP4B, LOC107985101, STIMATE, FOLR3, RLBP1, GNAI1, MAGEB3, ANO1, ZNF493, SCN1B, CCDC87, SYNGR4, SIRT4, CFAP410, SKAP1, LRRC15, SIRT6, RIBC2, PKDREJ, BMP15, SPATA31A3, GOLGA6B,
PPEF2, HTR1D, ACBD4, PSORS1C1, ADM2, SSX3, BMP3, VAV1, PLCG2, TLN2, LRCH4, PIK3R5, CBL, MEPCE, PRAMEF26, KRT37, NGRN, CXCR4, ADRA2A, OR10H2, JAK3, TEX13A, BTNL3, IRF5, CDKN2A,
MLXIP, FUT2, DOK3, PRND, DSCAM, ELL, AQP7, KANSL3, LOC102725023, ADAM28, OR2H1, TLL2, TCEANC2, TUBA8, NPHP1, APBB1IP, COQ8B, LDHAL6B, GPR68, WDR7, KCNH4, HNF4G, NCF4, SGPP1, ABCC9,
LATS1, KCNJ10, S1PR2, GK2, JMJD1C, CFP, CCDC186, SRY, OR1A1, UBQLN3, HS3ST2, TBX10, P2RX1, SOCS4, KLHL11, CCKAR, OAS2, PLEKHG5, ADGRE2, S1PR4, MYOD1, GJA5, SGCA, P4HTM, HOXD3,
FGD6, GALR2, PAPOLB, LIM2, CHRND, POM121L2, SPIB, ALKBH4, PLA2G6, WNT7A, MED9, LRRTM2, CDY1, TP53TG5, KCNA10, DYRK1B, RUSC2, APPL2, CAMKV, TESK1, KRTAP2-3, PIWIL1, IL13, CYTH4, SZT2,
TNFRSF8, POU3F3, RGSL1, TSBP1, CDC14A, CEACAM21, PTK2B, MFAP4, CFAP74, ZPBP, PHTF2, PRKN, SSX5, PCDHB6, VPS50, DOC2A, YBX2, STRADA, CCDC69, KIAA0513, MAGEL2, ADGB, FAM204A, MPIG6B, MFNG,
ADAM20, FBXO24, FOXO3, CRYBB1, SLC35F6, RPS6KA5, ASIC4, OR1G1, EPHA3, AIPL1, HEYL, MRLN, PELI2, LY6G5C, LILRB1, EHMT1, LINS1, GPR52, DNTT, SCNN1D, RASA4B, SYCP1, OMP, DRD5, RCVRN,
CRHR2, PNMA3, FIS1, GPR25, S1PR5, OMD, HCN4, CD40LG, ZNF154, NFKBIB, OCM2, NFKBIE, TLR3, CD48, VWA7, AGRP, EPB41L4A, CHST5, ARHGAP15, CHRM2, ASB4, NHLH1, DEF6, RPE65, FFAR3,
OR10J1, APBA1, ZNF671, REC8, BRS3, PAOX, ADPRH, APLNR, RAX, ANKS1B, PITPNM3, TRPC7, MCPH1, GPR21, ZNF75D, CCNG2, MAP3K8, EFCAB6, GRIN2A, TNRC6B, LILRA5, XDH, DLEC1, EEF1AKMT4-ECE2, APOL5,
VEGFC, ATXN3L, KCNJ13, RNASE12, SOCS3, GPR176, GPR45, DUSP28, SEMA3D, ADCY10, POU5F1, RNASEL, MARK2, FAAP20, PEDS1, IL21, PARP12, MTNR1A, COL14A1, PBOV1, LYZL6, AKAP3, DNAH3, ACKR2, NRL,
SRC, REM1, GRIK3, TMEM59L, CCN4, ZBTB3, LSP1, UPF2, PAX2, TACR3, KMT2D, PADI1, TET3, ZNF407, GRK4, RHOH, BSN, NEUROD2, RDH5, ARHGAP25, MELTF, MFAP5, RAPGEF1, SNTG2, PRKACG,
COL6A1, CHN1, CRB1, FGD2, GUCY2F, MYOZ3, NEU2, MGAM2, MADCAM1, GNG13, CEP41, PDCD1, DCLRE1A, TP73, POU6F1, EDNRA, NTSR1, LRRN3, FOXJ3, GALNT8, SETD1B, KIF24, SCN3A, GFRA4, HOXA3,
PRRX1, HTR6, GRK5, TSNAXIP1, ZIM2, KCNE1, ATP2B3, CD244, RAB4B, SPARCL1, ZNF208, ABHD17B, IL19, UNC93A, DOT1L, COL4A1, OVOL1, SP4, ITGAL, POM121, KNL1, GML, ZNF286A, NEUROG3, MS4A2,
TCF7L2, IL16, SLC6A20, OR11A1, TRMT2A, CSF3R, FOXD3, ST3GAL5, TLR7, CACNB4, KRTAP5-3, ADAMTS7, CHRNA2, BTNL8, BRDT, SHOX, PLIN1, NME8, ZBTB32, IL12A, TEX10, OR1A2, FBXL8, FCRLB, FAM110D,
SCAND1, RGL4, HSPB6, NPBWR2, SIRT1, TUBAL3, TNFAIP2, NRDE2, CXCR2, ZNHIT2, EZH1, ARVCF, PLCB2, CRYBA1, LOC100652777, ZNF711, RFX2, ADAP1, PCDHGA11, ELOA2, CDK20, ZNF254, MPL, GCNT4, ALDH2,
SMCP, PLPP1, PTCRA, OSBPL7, SLC25A13, OPN1SW, SLC19A3, CTF1, PORCN, GADD45G, RPS6KA6, PAX4, MPPE1, LGI2, MCHR1, SPAG7, SAMD9, ACOXL, ASPN, CRYBA4, POMT2, SLC8B1, FSHR, AGBL2, FOXE1,
OR1D2, TRMO, CETP, PIK3CG, ATP8B3, KAT6A, MLH3, ETV1, ZNF225, MYO3A, IPCEF1, LPAR1, NCR1, STAT2, ZBTB6, ROM1, AQP6, PRH1-TAS2R14, PCDHGB5, EMX1, PIWIL2, PPP4R3A, ASIC2, GPR162, SEMA6C,
CRISP2, CAPN11, RPL3L, OPCML, ALK, PPIL6, PAPPA2, TNP1, SCRT1, B3GALT5, ZNF257, PRDM11, ZNF343, GIPR, WBP1L, RASA4, EMC10, SYNE1, TEX12, OR2S2, PRPH2, PYY, KCNH1, BEST1, OR7C2,
PRAMEF13, TAOK3, CABP2, RFX1, OCA2, GPR135, ARHGAP28, BMP10, ZC3H12A, CXCL2, NOX3, HES2, CHRNA4, ZNF442, MSTN, H4C7, CCDC121, TLR6, CASP5, PMFBP1, NAA11, UNC5C, TLR1, KCNMB4, SCRN3,
CEND1, MAGEC3, CD82, MAP3K1, CHRM4, CBX7, NID2, CBX2, BLK, CCDC85B, CASS4, NYX, CCN3, ARHGAP24, TEX28, C5AR2, GPD1, OR3A2, MMP27, COMP, GALNT14, KRT36, MORC3, MAGEB1, SIGLEC8,
SLC16A6, AGBL3, CIB2, RBMY1J, ADGRB1, TNP2, MYT1L, CCNE2, ZBTB7C, P2RX2, MAFK, CNOT4, SLC4A5, CATSPERZ, BMP8B, P2RX6, MAPK11, CRYGB, GAA, GPX5, SIGLEC6, TRPV5, EPB41, WAS, GPR22,
FNDC11, ACAP1, MMP23B, OR2F2, DCHS2, PAQR5, SLC7A4, LAIR2, GRIP2, KSR1, ZNF3, TUBB4A, UST, ZNF80, NEU3, OR5I1, GABRA1, CCDC33, RSPH6A, VPS53, TTC22, QPCTL, EDDM3B, DGKQ, TMPRSS15,
CIITA, PLVAP, FAABTP, TCF15, RASSF9, SYN1, TRDMT1, NPVF, CREB5, USP29, ZMYM6, TRPM2, MAP3K19, PRKCE, TMEM242, MC3R, ZZEF1, SH2B2, GSTA3, STOML1, MXD1, PDE6B, ULK1, CFAP68, KLRC4,
ADTRP, MARCHF1, FPGT-TNNI3K, TSPY2, TDRKH, CDH9, MTRF1L, PRDM14, OXT, B4GALNT1, CDK5R1, ZBBX, ATP11B, LINC02210-CRHR1, OBSCN, CNGA1, TSPO2, CYTH3, ZNF821, TREH, TMEM156, GUCA2B, ANKRD34C, ADRA1D, LPAR4,
PRKG1, TGFBR1, NR6A1, ALOX5, CIBAR1, MTM1, SLC12A5, EDDM3A, TULP2, ATP2A3, EXOC6B, RPS26, PIK3R3, FN3K, NMUR1, MYO1A, NDST3, ISCU, KCNE2, ZNF550, CACNA2D3, JAK2, MERTK, CYLC1, CYRIA,
DOK2, ADRB3, BEST2, GJA8, GNAI2, ARHGEF38, ADAM21, HESX1, SIGLEC1, AVPR1B, LGALS12, ABI3BP, MROH9, TMEM101, ZNF132, TAS2R8, DCHS1, OR2J3, HBP1, KCNQ4, TPD52L1, FUCA1, THAP9, PHKG1, CASP10,
GJB4, RGS14, SMIM5, ZNF391, FMNL1, COPZ2, MN1, MAGEB4, CFAP43, XCR1, KCNJ8, CACNA1E, LAX1, H2BC11, TBP, FAM135A, UCN, NTNG2, FRS2, DNAI7, SLC5A5, ADAM18, RFPL1, SH2D3C, EMILIN2,
SLC6A7, IKBKE, DRD3, ACADS, USP19, ACTN3, VAMP4, RNASET2, BTG2, CRISP1, AGL, POU6F2, CACNG2, AP4E1, CIDEC, FAM246A, FSCN3, KERA, ITPK1, HDAC11, DNAJC28, NFATC4, PAFAH2, POU3F4, PCDHGA9,
RNF122, GAD2, ACE2, CTAGE1, TPSAB1, PAX5, BPY2B, NHLRC1, GFOD1, AKAP4, GJA3, IL5RA, DUS2, ANKRD40CL, ZBTB17, TBXT, TESMIN, SPAM1, PRDM9, INSL5, GLI2, TAS2R7, GAPDHS, DNAI4, PML,
INSRR, NLRP3, ABHD4, KCNA2, SFRP4, PYGM, CDX4, RESF1, USH2A, BRF1, HIC1, MYH15, GJD2, MOB3B, OR1E1, GRM6, SSTR1, CTBP2, PTBP2, MYH13, PTPRJ, PELI1, NSUN7, SH2B1, ARR3

Decreased expression (643):
GTPBP8, SLC7A5, ZW10, RPIA, ABCF3, BLMH, BDH1, TIMM9, MRPS2, DFFA, ACOT9, LGMN, PROS1, LSM6, PTPN1, SAE1, TWF2, HEATR1, ITFG1, TOR1A, STX4, TM9SF2, SLC25A32, STMN1, HSD17B10,
CD58, TRIM13, PCCB, CCNB1, DHRS7, TMEM109, POGK, CCDC86, DYNLT3, JMJD6, TUBB6, FBXO7, TCEAL4, ZMIZ1, KHDC4, NT5DC2, UBE3C, CHMP4B, NUCKS1, TRAK2, TNPO1, IARS2, PTDSS1, GOLT1B, SLC5A6,
BLVRA, MYBL2, TSEN2, LBR, LPGAT1, SEC61G, FOSL1, ITGAE, ABL1, POMP, CASC3, LAP3, KPNA3, TARBP1, YTHDF1, PLEKHA5, BYSL, EXOSC8, CMPK1, SLC35A1, TFPT, KDM3A, ALG5, MYL9, GLOD4,
TCFL5, INTS3, TNFRSF21, COPG1, ABCE1, UFM1, FAT1, ASCC3, LDHD, BLCAP, MCM3, USP39, SUMF2, PLA2G15, CDC42SE1, GDF15, DHX29, ILF2, TMEM50A, LGALS1, ANO10, GFUS, GLRX2, DECR1, CCT6A,
PMM2, SS18L2, G3BP1, IFRD2, HMG20B, SPRY2, PSMD10, PLK1, USP1, HEBP1, ZBTB38, MRPS16, TCEA2, IL32, HEATR3, PARP1, DERA, PLS3, HADH, BNIP3L, GNL3, DDX47, NAE1, IGF2BP2, BAG3,
TSPAN4, EIF4EBP1, CCNH, AKR7A2, STUB1, LAMTOR2, ZNHIT6, ATP6V0B, RBM15B, CHEK1, CRYZ, POLR1D, TP53BP2, LMAN2L, APH1A, MRPL37, SRPRB, PSRC1, ATP1A4, IPO5, PDZD8, CCND3, NCKAP1, UBP1, DRAP1,
DNMT1, OBI1, PGAM4, CGRRF1, POLR3K, AGAP1, EEF1E1, TOMM40, RPS5, EPB41L2, RWDD3, FAIM, ILKAP, GABPB1, MCTS1, SRSF6, TIPARP, SMPD4, ACOD1, GNAS, IPO4, MRTO4, MGAT4B, SNRNP40, ZFP36,
VPS4A, SRFBP1, OGFOD1, CNIH1, VKORC1, RIC8A, SPTAN1, RPP40, USP14, IQGAP1, AUNIP, BCKDK, FAM20B, AGO2, DYNC1I2, NLRP2B, HERPUD1, TRIB3, HJURP, SUCLG2, EPS8L2, TBC1D31, ALDH7A1, SACM1L, MYH10,
PRCP, FBXL4, MRPL4, ATP7B, PROSER1, PPP1R26, TMEM214, CLNS1A, NUP62, DDTL, MACF1, EIF2B5, NRIP1, CAPZA1, BNIP3, LRRC42, THOC7, SRRD, MRPL9, M6PR, KIF2A, BAMBI, HSPH1, TEAD1, GGH,
IFNAR1, HAX1, SPCS1, PMPCA, GLRB, RAP2A, CEBPA, PTCD3, ABHD10, GAR1, MTRR, LNX1, DNAJA3, PIH1D1, NDUFS1, GSTM2, ENY2, RPN1, P4HA1, RPE, PHLDA2, FOXM1, TBC1D4, VDAC1, HS2ST1,
SMARCC1, CAB39, HPD, COG2, FAM50A, NSDHL, EEF1A2, CERS6, PRPF38B, PLCB3, POLR3C, IMP4, SNRPD3, PYDC1, CARS2, WDR83OS, CKAP5, VAPB, SELENBP1, MID1IP1, PLOD1, XPO1, OXSR1, PYGL, STOML2,
RYK, TRAF5, SF3A1, GBP1, TPM4, SEZ6L2, HBEGF, ACIN1, EIF3J, SFT2D2, HMOX1, TXNDC5, VPS45, MKNK1, KDELR1, PUS7, GBE1, MINPP1, TRAP1, UTP14A, PCK2, HNRNPUL1, FTH1, ENOPH1, NME4,
AK6, NUP85, ENTREP3, PUF60, LAPTM4A, MED21, ZNF587, COASY, BCS1L, DKC1, DAG1, SUPT16H, PCID2, GAMT, DENND1B, DCAF16, CTTN, EIF6, DONSON, UTP18, FXN, ODAM, NFU1, NKAPD1, EIF3E,
DNAJA2, SCRIB, UBE2V2, CRTAP, SLC67A1, SLC25A15, BRIX1, MYH9, TIMM8A, HSPE1, TPBG, CTSL, AKAP8, SLC7A11, CIAPIN1, PLIN2, PCBD1, WDR43, TES, SLC25A10, IBTK, MTFR1, GLRX, ATMIN, ATP2C1,
RNASE7, LAS1L, PRPSAP1, CKS1B, SAMM50, GNG5, BCAP31, SSR1, SMARCD2, CXCL9, PHACTR1, CLCC1, PSMD3, ACTN1, ZFAND1, BRCC3, ACOX2, FAH, CENPT, TLE2, ZMYM4, NIT2, RNF19A, INTS12, TPX2,
PIGT, TJP1, TOMM34, SFXN1, BZW1, MAIP1, POLA1, STAT1, SPHK1, LAMP2, KIF5C, DDX1, NIT1, UCK2, SPDL1, GSE1, KCTD12, ALCAM, GTF3A, CLPP, PNN, DNAJC7, VPS8, NCAPH, IDH1,
CKAP2, XRCC6, VTA1, PFDN2, MORC4, CALML5, UCHL5, TBPL1, POLR2I, CTSW, RAN, VRK2, MTHFD1, SRPK1, TXNDC9, TPST2, AZGP1, SEC22B, LAGE3, SH3GLB1, NDC1, NOP14, MALT1, CEPT1, EPHX1,
TOM1L1, GMFB, SEC61A1, ISOC1, ICE1, MYBBP1A, B4GALT4, TAF2, MAGOHB, ESRP2, NUP205, PNO1, DSCC1, TTC38, SARS1, PIEZO1, PGRMC2, NOL8, MFF, GSK3B, NDUFA1, KIF2C, CMC2, KLHDC3, VBP1,
KDELR2, PCMT1, CHORDC1, TERT, SLC35F2, EMC3, INTS6, MRPS17, UBE2K, CBFB, PUM3, MTERF3, EIF2B4, ITGB2, UBR5, TSR1, KIF23, AHCYL1, GTPBP3, RTCA, KDM1A, ZMPSTE24, TMEM184B, GABRE, EIF4E2,
GOLPH3L, CTNNB1, ITGB1BP1, FIRRM, TTC19, COPS7B, TTC27, CIAO2B, TMEM208, CDC42EP1, FNBP1L, STEAP3, CNNM3, TCEAL1, ATF6, ABCC10, MINDY1, DUSP14, TGFBRAP1, AHR, MYO10, CEBPB, IGFBP4, SRMS, PSMF1,
FHL2, PDIA6, FZD6, ESYT1, DBI, XPO4, PCYOX1, GID8, DNTTIP2, WARS1, ACLY, MRPS31, BST2, PABPC1, ANAPC1, NAP1L4, GRPEL1, CDK5RAP1, WWP1, MAPRE1, PCNP, HACD1, NUFIP1, INTS8, MEAF6,
PRCC, PSMA5, ZNF562, SPEG, INSIG2, DCPS, TIMCC, PPID, KRT7, TSLIG3A, SPCS3, PPP1R13B, NOP16, TMEM14A, SLC75A1, CALR, NAV2, TEFM, NELFB, GSTT1, YARS1, PRR7, PPM1H, RAB26, PIGK,
EXO1, LYPLA1, EIPR1, TCN1, GRB7, MTA1, AK4, TEAD3, DDIT4, PCTP, HRAS, VAMP7, POLR3E, STRN4, SF3B4, IARS1, TMED10, ANP32A, MTR, COPS5, SDC4, NDUFS4, CTPS1, NELL2, CRIM1,
PDHB, TRAPPC4, ERLIN1, PNPLA3, AP3M2, ECM1, SLC1A5, ASDURF, LY6G6F-LY6G6D, STK25, KRT23, TRAM1, SNTB2, ZZZ3, FERMT2, GDPD5, HSPA5, TRIP13, RIOX1, DHX15, ORC6, LY96, USP6NL, AMMECR1, NISCH,
CDC25B, NCKIPSD, NIBAN1, SLC25A36, FBF1, BZW2, NME1, NOP10, TTC4, CDC42EP3, NDRG1, CARM1, EIF4G1, HOMER1, LAMTOR5, SPATS2, MDN1, GTPBP6, PTPRM, MCM10, EIF2S1, NSG1, MXRA7, PGM3, HTRA1,
NPDC1, CDC25A, COTL1, AGPS, GCN1, NTAQ1, PCNA, EPS8, RBBP4, ACADVL, WASHC5, TXN2, APPL1, HAUS7, ARL6IP5, ALOX5AP, TCEAL9, TMEM39A
